# SGK3

Organism: Homo sapiens
Source: Harmonizome dataset LINCS L1000 CMAP CRISPR Knockout Consensus Signatures
Set type: gene perturbation
Association: gene-gene associations by differential expression of gene A following perturbation of gene B
Measurement: gene expression by L1000 assay

serum/glucocorticoid regulated kinase family, member 3. This gene is a member of the Ser/Thr protein kinase family and encodes a phosphoprotein with a PX (phox homology) domain. The protein phosphorylates several target proteins and has a role in neutral amino acid transport and activation of potassium and chloride channels. Alternate transcriptional splice variants, encoding different isoforms, have been characterized. [provided by RefSeq, Jul 2008] (NCBI Entrez Gene Database, 23678)

Increased expression (249):
CDH3 KCNJ16 CXCL8 RHOB RPS4Y1 OPHN1 HERPUD1 IRS2 PNMA2 SCD5 LTF SLC4A4 AKAP12 FIS1 RRAGA EGR1 GALNT7 ATP1A2 HSPB1 DDR2 HSP90B1 FMO2 S100P BAG3 GOLM1
COBL ENTREP1 CFI PCDH9 JPT2 KBTBD11 DTX4 ZBTB18 TSPAN1 CSGALNACT1 HSPA5 ANOS1 PELI2 NEBL STOM GPRC5B TFF1 TDRD7 MAP7 GPRC5A BMP4 SLC1A1 CDH1 GALNT12 ADCY1
PGGHG HHEX PROM1 TCIM MBOAT7 CDH2 SERPINB6 PFKFB3 GOLGA8H ALDH1A1 PTPRD BCL2 VCAN MAGEA3 MSLN YBX3 BIN1 NMB MYBPC1 RARRES1 PON2 HSPB8 PSMD4 SERPINA3 PLOD2
IGFBP5 TACSTD2 LXN NAV3 SLC16A4 ATP1B2 VLDLR VCL MACF1 LDB3 UCHL1 CXCR4 CAV2 NEFH MAOA ABCA8 SLC2A5 MET INSR RAB27A COL1A2 TRIP6 AGR2 PITRM1 HSP90AA1
EPN2 TNFSF10 TFPI GREB1 SERPINA1 XPO7 TNFRSF10B RNASET2 BMP2 FHL1 DIXDC1 NTRK2 TFPI2 ALDH9A1 NRN1 MAGI2 BHLHE41 HEY2 ZNF318 SYT17 GABARAPL1 PCSK5 CX3CR1 ANK2 SCD
MYO5C FOSB TYMS COL1A1 KIF5C WWTR1 TBC1D9 EIF1AY MSX1 AFF1 COLEC12 PITX3 TCN1 TGM2 ARPC1B HEY1 AGTPBP1 TMCC2 MID1IP1 PPARG PRUNE2 ALDH5A1 SORD KDM5D HNRNPA1
CLDN10 TTC39A TMCC1 PSD3 PINK1 GRK5 COL4A3 PLP1 G0S2 ANXA6 RASSF2 GNAQ SAT1 CASP10 GAB2 PCCA TYRO3 LYN AGTR1 MXI1 MAOB FGF13 OPN3 TTN SLC2A3
PIK3C3 SPOCK1 NRCAM IQCK GRIA2 ANXA3 LRP2 ALDH2 GPR37 NME4 RNF167 PTK2 SALL1 SH3BGR ABLIM1 CAPN3 FABP7 TARP MYL6B SEPTIN4 HBEGF AKAP7 ZNF106 TUBB3 BASP1
B4GALT6 NKX2-1 PTPRN2 TJP2 LPCAT1 PFKP GFAP SPATS2L DTNA RALBP1 CNTN1 DYNC1H1 SFRP1 DIRAS3 ARHGAP6 ENPP4 SEMA4D ATF3 PMP2 ACAA1 ZNF721 TG NUP85 SLC18A1 SCGB1A1
TENM1 MGP FMO1 LRP4 TNFAIP3 TMEM268 ST3GAL5 SLC22A5 MLEC PBX1 WLS AQP4 ANKRD6 CHI3L2 PRAME PIR LIMCH1 ACTC1 SYK RSRC2 USP14 TSPAN7 ABAT TPK1

Decreased expression (248):
GAPDH, KRT23, JCHAIN, CXCL14, COMP, KRT14, TOX3, SPRED2, TIMP3, GREM1, SCGB2A2, CXCL9, IL7R, TPSAB1, FST, S100A2, SNAI2, HTRA1, SDC1, TMEM158, RGS13, USP7, KRT5, LSM5, CRIP2,
LRRC15, ITGA6, CXCL10, NVL, THBS1, NOTCH1, GPNMB, S100A8, GAS1, NXN, ADAMDEC1, HSD17B2, CD40, NMU, TGFB1, CXCL11, SDC2, CTSK, S100A9, SCGB1D2, THY1, MMP12, UCHL3, PRDX2, TCEAL9,
STXBP2, MMP9, COL11A1, HBD, TMEM45A, CHI3L1, RPA3, SH3BGRL, SCGB2A1, BEX3, TMEM259, KRT16, TMEM70, WT1, ASPN, KLK5, DEFA5, FABP5, DUSP11, CALML3, CD58, AQP3, REG1B, CD36, MMP3,
COL10A1, SLC38A1, SERPINF1, CSF2RB, RRS1, CCL19, SOX9, AKAP8, SFN, FABP1, PLAU, CTSD, FABP4, EVI2A, GGH, RAPSN, RPS6KB2, TNFRSF25, CLEC2B, FGFR1, CLTB, UGT2B17, PSMF1, FAM162A, PLEKHM1,
ANGPTL2, NDUFA6, EPYC, TXNDC9, ADO, CEL, CEP57, KRT10, CD7, EPHB3, PLEKHF2, SST, TMEM14B, SRD5A1, MMP19, DSP, LOXL1, CUTA, TMPRSS4, ENC1, FCER1A, ZG16, PDGFRA, CEBPA, TENT4A,
BTK, SPHK1, CLEC10A, WTAP, PF4, MBD1, ST6GALNAC5, CCL5, BTG3, ZNF91, HS2ST1, CALML5, DUSP7, MCUB, FPR3, ACSL4, PKP2, PKP1, SLAMF7, CA2, DDX39A, KRT17, CALD1, MFAP5, SOWAHC,
CREB1, GNA15, ATP2A3, CD9, PMP22, CLCA1, CRABP2, CDHR1, GLS, TNFRSF17, CDH11, IFNAR1, SLC20A1, APOB, BRD4, PPBP, NELL2, AURKB, GUK1, SLC38A6, MEOX1, MMP11, PERP, PRKCI, HOXC10,
PLA2G7, TFAP2C, CDYL, SNRPG, ACTN1, PGRMC2, ZCCHC10, DYNLT1, GCG, GNA11, CST1, PTPRC, SPRR1A, CHN1, HCRT, NFATC4, ADK, LDOC1, HDAC9, CST6, DEFA6, TPD52L2, GMDS, ADGRG2, NAT1,
RBX1, UGT2B15, SAR1B, INA, NDUFB7, CLC, EMP1, TSPAN4, DCN, CXADR, PFKL, STAP2, PTMS, TMEM126B, SDS, C1QB, TFAP2A, ETF1, MAD2L1, SCG5, OSBPL8, MMP2, GSTM3, TGFBR2, TPH1,
EXOSC7, GPX2, KYAT3, TMA16, ACAN, TFR2, DSC1, PTPRO, CCDC92, AXL, WDR46, MGAT4B, CD2, ASGR2, TAGLN, SLC25A1, QPRT, NAPA, SPINK1, AMBP, HPRT1, EIF4E2, CD8A

Link: https://ncbi.nlm.nih.gov/gene/23678
